# Abiraterone acetate_COLO 205

Organism: Homo sapiens
Source: Harmonizome dataset Tahoe Therapeutics Tahoe 100M Perturbation Atlas
Set type: drug perturbation
Association: gene-drug perturbation associations by differential expression of gene following drug perturbation
Measurement: gene expression by RNA-seq

Abiraterone acetate perturbation in COLO 205 cell line (Tahoe Therapeutics)

Increased expression (100):
MBNL2, HSP90B1, RNF43, SRRM2, NRIP1, COG6, SAMD4A, PDIA3, SEC24D, GFPT1, PTEN, NDRG1, HDLBP, SCARB1, ZNF451, AKAP9, PHC3, DNAJC3, PCK1, GOLGA2, NUCB2, RASSF6, USP3, ATP2C2, SREBF2,
HGD, SEC22A, CDK5RAP3, TOP2A, MON2, GBE1, PRRC1, USPL1, EIF4H, ARRDC3, SNTB1, ARHGEF10L, FAM114A1, TTC3, UTY, OGT, MCTP2, PGM3, HYOU1, TMED2, TSC22D2, RAPGEF1, SERP1, RNF149, SEL1L,
PPARGC1A, MINK1, SRP54, AOPEP, TMEM39A, PIK3C2B, GOLGA4, CLCN3, B4GALT5, TGFBR2, SLC33A1, PDIA5, PJA2, FHIP1A, PDIA4, SUCO, ERP44, LMAN1, RBM26, SLC6A6, GRAMD2B, KIZ, VEGFA, ELL2, PDK3,
FOSL2, SEC24C, PDZD8, YEATS2, PREPL, MKRN1, GALK2, ZNF841, EIF4B, AGR2, LOC112694756, UAP1, COPA, SPICE1, SEC23A, SEPTIN2, DIAPH3, SZT2, CLTC, TSPAN13, PIK3C2A, NEK6, SEC23B, LYSMD3, HELZ

Decreased expression (100):
- EPSTI1 (epithelial stromal interaction 1)
- TPT1 (tumor protein, translationally-controlled 1)
- B2M (beta-2-microglobulin)
- STAT1 (signal transducer and activator of transcription 1)
- LCN2 (lipocalin 2)
- RNF213 (ring finger protein 213)
- PARP14 (poly(ADP-ribose) polymerase family member 14)
- GAPDH (glyceraldehyde-3-phosphate dehydrogenase)
- PTMA (prothymosin alpha)
- SP100 (SP100 nuclear body protein)
- XAF1 (XIAP associated factor 1)
- MX2 (MX dynamin like GTPase 2)
- AREG (amphiregulin)
- RIGI (RNA sensor RIG-I)
- IFI6 (interferon alpha inducible protein 6)
- C6orf132 (chromosome 6 open reading frame 132)
- STS (steroid sulfatase)
- HLA-B (major histocompatibility complex, class I, B)
- RAB7A (RAB7A, member RAS oncogene family)
- EGR1 (early growth response 1)
- MX1 (MX dynamin like GTPase 1)
- LMO7 (LIM domain 7)
- ERBIN (erbb2 interacting protein)
- GMDS (GDP-mannose 4,6-dehydratase)
- LYZ (lysozyme)
- MACC1 (MET transcriptional regulator MACC1)
- IFIT3 (interferon induced protein with tetratricopeptide repeats 3)
- ANXA2 (annexin A2)
- ARHGAP26 (Rho GTPase activating protein 26)
- RABGAP1L (RAB GTPase activating protein 1 like)
- LOC102724023 (glutamine amidotransferase class 1 domain containing 3B)
- PERP (p53 apoptosis effector related to PMP22)
- SYNE2 (spectrin repeat containing nuclear envelope protein 2)
- GCLC (glutamate-cysteine ligase catalytic subunit)
- RSAD2 (radical S-adenosyl methionine domain containing 2)
- ZMYND8 (zinc finger MYND-type containing 8)
- EPS8 (EGFR pathway substrate 8, signaling adaptor)
- EZR (ezrin)
- EIF2AK2 (eukaryotic translation initiation factor 2 alpha kinase 2)
- EXT1 (exostosin glycosyltransferase 1)
- TJP1 (tight junction protein 1)
- JUN (Jun proto-oncogene, AP-1 transcription factor subunit)
- TM4SF1 (transmembrane 4 L six family member 1)
- PLSCR1 (phospholipid scramblase 1)
- AKAP13 (A-kinase anchoring protein 13)
- ITGA6 (integrin subunit alpha 6)
- TMSB10 (thymosin beta 10)
- VCL (vinculin)
- SLC38A1 (solute carrier family 38 member 1)
- PLA2G2A (phospholipase A2 group IIA)
- IFI27 (interferon alpha inducible protein 27)
- TSHZ2 (teashirt zinc finger homeobox 2)
- PRKCA (protein kinase C alpha)
- IFIT2 (interferon induced protein with tetratricopeptide repeats 2)
- RPL7L1 (ribosomal protein L7 like 1)
- MYO1E (myosin IE)
- FNDC3B (fibronectin type III domain containing 3B)
- NFAT5 (nuclear factor of activated T cells 5)
- NT5C3A (5'-nucleotidase, cytosolic IIIA)
- PMP22 (peripheral myelin protein 22)
- ASPH (aspartate beta-hydroxylase)
- ACTG1 (actin gamma 1)
- LPP (LIM domain containing preferred translocation partner in lipoma)
- PKM (pyruvate kinase M1/2)
- YWHAZ (tyrosine 3-monooxygenase/tryptophan 5-monooxygenase activation protein zeta)
- MSI2 (musashi RNA binding protein 2)
- IFIH1 (interferon induced with helicase C domain 1)
- TMC5 (transmembrane channel like 5)
- ATP1B1 (ATPase Na+/K+ transporting subunit beta 1)
- UBC (ubiquitin C)
- ZNF292 (zinc finger protein 292)
- HSP90AA1 (heat shock protein 90 alpha family class A member 1)
- NPSR1 (neuropeptide S receptor 1)
- MUC20 (mucin 20, cell surface associated)
- KLF6 (KLF transcription factor 6)
- SAMD9 (sterile alpha motif domain containing 9)
- ETV6 (ETS variant transcription factor 6)
- LAMA4 (laminin subunit alpha 4)
- MAP7 (microtubule associated protein 7)
- SPATA13 (spermatogenesis associated 13)
- DDX60L (DExD/H-box 60 like)
- ZNFX1 (zinc finger NFX1-type containing 1)
- GCC2 (GRIP and coiled-coil domain containing 2)
- ERC2 (ELKS/RAB6-interacting/CAST family member 2)
- CYP3A5 (cytochrome P450 family 3 subfamily A member 5)
- APOL1 (apolipoprotein L1)
- PARP4 (poly(ADP-ribose) polymerase family member 4)
- EPCAM (epithelial cell adhesion molecule)
- ENO1 (enolase 1)
- NCOA7 (nuclear receptor coactivator 7)
- TNFSF10 (TNF superfamily member 10)
- BCL2L1 (BCL2 like 1)
- SQSTM1 (sequestosome 1)
- H1-0 (H1.0 linker histone)
- ABLIM1 (actin binding LIM protein 1)
- FTL (ferritin light chain)
- KLF5 (KLF transcription factor 5)
- CATSPERB (catsper channel auxiliary subunit beta)
- DDX60 (DExD/H-box helicase 60)
- ANKRD10 (ankyrin repeat domain 10)
